Set: Tgfbeta Coronary Smooth Hcasm GSE85910 1
Species: Homo sapiens
Database: Enrichr library RNAseq Automatic GEO Signatures Human
Study: GSE85910
Set type: genes differentially expressed between conditions of a GEO RNA-seq study

Up-regulated or higher (250):
ACLY, ACSL1, ACTA2, ACTB, ACTN1, ACTR3, ADAM12, ADAM19, ADAMTS6, ADCY7, ALDH1L2, ANKLE2, APBB2, APC, APCDD1L, ARF4, ARFGAP1, ASNS, ATOSB, BCAT1, BGN, BHLHE40, BMP6, CALU, CCN2,
CCN4, CCPG1, CDH2, CDKN2B, CEMIP2, CHAC1, CHST6, CKAP4, CNN1, COL1A1, COL1A2, COL22A1, COL4A1, COL4A2, COL5A1, COL5A2, COL6A3, CREB3L1, CREB3L2, CTHRC1, CTPS1, DACT1, DCBLD1, DDAH1, DDIT4,
DLC1, DPYSL3, DSP, E2F7, EDIL3, ELN, EPRS1, FAP, FBLN5, FBN1, FHL2, FHL3, FHOD3, FKBP10, FKBP14, FRMD6, FSCN1, FSTL3, FURIN, FZD8, GADD45B, GALNT1, GALNT10, GARS1, GFPT1,
GLIPR2, GOLIM4, GPC6, GXYLT2, HERPUD1, HSP90B1, HSPA13, HSPA5, HSPB1, HYOU1, IARS1, IER3, IFFO2, IGFBP3, IGFBP7, IL6, INHBA, ITGA1, ITGA11, ITGA2, ITGA4, ITGA5, ITGAV, ITGB1, ITGB3,
ITGBL1, JADE1, JUNB, KANK1, KCNG1, KCTD11, KDELR3, KIF26B, KLF10, KLF13, LANCL2, LDHA, LGMN, LIF, LIMS1, LIMS2, LIPG, LMAN1, LMCD1, LMO4, LOX, LRIG1, LRP12, LTBP1, LTBP2,
MAMDC2, MECOM, MEGF6, MFAP3L, MFAP4, MGP, MICAL2, MMP16, MRC2, MTHFD2, MYADM, MYH9, MYL9, MYO1D, MYO9B, NDST1, NEDD9, NEGR1, NEXN, NLRP1, NOTCH2, NOX4, NPR3, NRP2, NT5DC2,
NTM, NUAK1, ODC1, P3H1, P4HA1, PALLD, PAWR, PCDH1, PCK2, PDGFA, PFKP, PGM2L1, PHGDH, PHLDB1, PI16, PICALM, PLOD1, PLOD2, PMEPA1, POSTN, PPP1R3B, PSAT1, PTGS2, PXDC1, PXDN,
PYCR1, RCN3, RFLNB, RGS3, RGS4, RHOB, RP11-382A20.3, RRBP1, RUNX1, RUSC2, SCD, SCUBE3, SDC1, SEMA3C, SEPTIN11, SERP1, SERPINE1, SERPINE2, SERPINH1, SGPL1, SH3PXD2A, SIM2, SKIL, SLC19A2, SLC1A4,
SLC1A5, SLC35E1, SLC38A1, SLC3A2, SLC7A1, SLC7A5, SMAD7, SMURF1, SNAI1, SNX30, SPARC, SPDL1, SPHK1, SPOCK1, SRPX2, SSC5D, SSR3, STK38L, TAGLN, TCIM, TES, TET3, TGFB1, TGFBI, TGFBR1,
TGM2, THBS1, TMEM167A, TMEM87B, TNC, TNFRSF12A, TNS1, TPM1, TPM2, TRIB3, TXNDC5, UACA, UBASH3B, UBE2J1, UGDH, UNC5B, VASP, VCAN, VEGFA, WARS1, WWTR1, XAF1, XBP1, XYLT1, YIPF5

Down-regulated or lower (250):
ABCA6, ABCA8, ABCA9, ABHD17C, ABI3BP, AC013461.1, ADD3, ADGRL2, ADORA2B, AHNAK, AHR, AKAP12, AKR1B1, AKR1C1, AKR1C2, AKR1C3, ALDH1A3, ANGPTL2, ANK1, ANK3, ANKRD10, ANKRD50, ANPEP, APOE, ARHGAP18,
ARHGAP29, ARHGEF3, ARID5B, ARL4C, ARRDC3, ASAH1, ATOH8, ATP13A3, ATP2B4, BMP2K, BMPER, BNC2, C1R, C1RL, C1S, C3, CA12, CABLES1, CAMK2D, CAV1, CCBE1, CCNG1, CD44, CDC25B, CDH5,
CEBPD, CEMIP, CFB, CFH, CGNL1, CITED2, CLDN11, CLU, CNTNAP1, COLEC12, CPA4, CPD, CREG1, CSF1, CTNNAL1, CXCL1, CXCL6, CYB561A3, CYBRD1, CYP1B1, DAB2, DDB1, DEPTOR, DOCK11, DST,
EBF3, EEIG2, EFEMP1, EGFR, EIF4B, EMP1, EPAS1, EPB41L2, EPS8, EVC, F2R, FLOT2, FMNL2, FNBP1, FRMPD4, FTH1, FTL, FUT8, FYCO1, GASK1B, GATA4, GBP2, GCNT1, GNA14, GNG11,
GNG2, GPNMB, GPRC5B, GREM1, GYG1, HEG1, HGF, HIBADH, HK2, HS2ST1, ICAM1, ID2, IFI16, IFITM2, IFITM3, IL1B, IL1R1, IL33, IL6ST, ITGB8, JADE2, KANK2, KCTD12, KITLG, KLHL5,
LACC1, LAMA4, LAMA5, LAMC1, LGALS3, LHFPL6, LIFR, LPAR1, LPIN1, LRRC17, LYST, MACIR, MAN1A1, MAP3K12, MAPRE2, MATN2, MCC, MEDAG, MEST, MGST1, MID1, NABP1, NCOA7, NFIB, NFYB,
NID1, NID2, NQO1, NT5DC1, NTRK3, OGFRL1, OXA1L, PABPC1, PALM2AKAP2, PAMR1, PARD3, PARP4, PBX1, PCDH18, PCDHGC3, PCYOX1, PDGFRA, PDLIM1, PDP1, PEG10, PGD, PHLDA1, PID1, PIK3R1, PLIN2,
PLPP3, PLXNA4, PODN, PPFIBP1, PPL, PRPS2, PRRG1, PRRX1, PTGIS, PTX3, QSOX1, RAB11FIP1, RASSF4, RESF1, RPS6KA2, RRAS2, S100A4, S100A6, SAT1, SCARA3, SCD5, SDCBP, SH3BP5, SH3GLB1, SH3RF2,
SHC3, SLC12A2, SLC16A2, SLC38A2, SLC39A8, SLC40A1, SLC43A2, SLC6A4, SLC7A7, SLIT2, SMAD3, SNAI2, SOD2, SPATA13, SQSTM1, SRPX, ST13, ST3GAL1, STARD5, STAT1, STEAP1, STEAP2, STMN1, STOM, SVEP1,
SYNPO2, TBC1D9, TCF21, TFPI, TGFBR3, TKT, TM4SF1, TMOD2, TMX4, TNFAIP3, TNXB, TP53I11, TPX2, TRANK1, TXNRD1, UBE2H, USP53, VAT1, VPS13C, ZCCHC24, ZEB2, ZFHX4, ZFP36L2, ZHX2, ZNF395
